Organism: Homo sapiens
Source: Enrichr library RNAseq Automatic GEO Signatures Human
Set type: genes differentially expressed between conditions of a GEO RNA-seq study

Up-regulated or higher (250):
GPR37, NUPR1, IFI27, COQ8B, PSMB10, HLA-DMB, SLC15A3, SP100, HLA-DRA, VPS13C, SH3BP2, NAMPT, ZC3HAV1, HLA-DMA, SAMD9, KIF2A, WASHC4, JUND, SESN2, IFI6, RTP4, RNF145, DDX60, BCL6, PATL1,
SLC6A9, PDE4D, GABARAPL1, OAS1, GBP3, ABHD16A, JAK2, PRRG1, FBXL5, KLF10, EZH2, BTN3A1, IGFLR1, HLA-E, IFI16, ETV5, USF1, MTHFD2, LGALS3BP, NNMT, PMAIP1, BTN3A3, CEBPB, TYMP, OPTN,
PML, DAB2, PSMA6, CHAC1, DENND1A, MCL1, RNF114, BAZ2A, CBX4, ACOT13, IFI35, CFH, CD74, MIDEAS, LAP3, UBE2L6, C4A, TRAFD1, MLKL, TRANK1, PARP14, H1-0, IL15RA, LRP10, KLF6,
OAS3, RNF144B, TRIM21, OSMR, BTN3A2, PSMA4, USP42, DTX3L, ATF3, TMEM239, MVP, PSME1, SAMHD1, NCOA7, TNFAIP2, APOL6, IFIT3, NUCB1, SQOR, MAFF, AC093063.2, STAT1, BAK1, C4B, MID1IP1,
SEC16B, DHX58, XAF1, IFIT2, OAS2, ACSL5, RNF213, IRF3, WARS1, IRF1, PLSCR1, SHFL, B2M, TRIM56, IFITM1, IFITM3, SIN3B, GSTK1, ICAM1, MR1, C5orf15, GBP1P1, RIPK2, NUB1, LGALS17A,
TCIM, PARP10, TRIM69, SNTB2, HLA-B, CD274, STAT2, PARP12, IRF2BP2, MIER1, IFI44, WDR25, SETBP1, USP15, MOV10, CALCOCO2, TAP1, CTDSP2, H1-10, HLA-A, PLAAT4, NEDD9, IFIT5, ALPK2, CARINH,
RIGI, AJUBA, UBA6, ZNFX1, IFI44L, PTPRK, CASP8, SAMD9L, PHC2, IRF2, ISG15, ADAR, PSME2, C3, TRIB3, TNS1, NBN, TAPBP, NMI, MUC1, SBNO2, PARD3, IL6ST, APOL2, SMCHD1,
NUDCD1, APP, GCLM, SERPING1, LACTB, GBP2, SOD2, CHD9, TRIM22, HLA-C, ETV6, SREBF1, ARIH1, ATXN2L, GBP1, GUK1, CASP1, ERAP1, HELZ2, IL4R, CTSS, ARF6, STAT3, SP110, BLTP3A,
SLC38A2, FAM167B, C1S, GOLM1, SLC25A28, HLA-DPA1, KLF3, PAWR, PRRG4, OGFR, IRF9, IDO1, TNFRSF14, TRIM38, CASP7, CIMAP1B, SECTM1, TAP2, KLHDC7B, OSGIN2, DENND4A, CDC7, RAD1, CYLD, PLEKHA4,
IFI30, ATXN7, CFB, FOXN2, TXNIP, FBXO7, ZNF623, PPP1R18, APOL1, RMI2, XRN1, MSRB1, IFIH1, KIAA0040, UHMK1, IL18BP, PARP9, ALPK1, NT5C3A, LRRC8D, DENND5A, NLRC5, EIF2AK2, PSMB9, UBA7

Down-regulated or lower (250):
ABCD3, ABCE1, ACO2, ADGRA3, ADI1, ADISSP, AGO2, AHCY, AHSA1, ALDOA, ALG3, ANLN, ANXA2, AP2M1, APRT, ARF1, ARL6IP1, ASB1, ASPNAT, ATF5, ATP1A1, ATP2A2, ATP5F1B, ATP5MC3, ATP5PB,
ATP6V0C, AUP1, AURKA, B4GALT2, B4GAT1, BASP1, BICD2, BIRC5, BRI3BP, BUB1, BUB1B, C4BPB, CAD, CALM2, CALU, CANX, CAPN2, CAVIN1, CBX6, CCNA2, CCNB1, CCT2, CCT4, CCT5, CCT6A,
CD276, CDC20, CDC37, CDK2AP1, CERK, CHD4, CIAO2A, CLPTM1, CLPTM1L, CLUH, CMTM4, COL4A1, COL4A2, COL5A1, COX6B1, CRTAP, CSDE1, CUL3, CXXC5, DAG1, DAZAP2, DDB1, DDX3X, DDX46, DLG1,
DPH2, EI24, EIF3B, EIF3D, EIF3K, EIF4B, EIF4G1, EIF4G2, ERI3, ESYT1, ETF1, FAM168B, FAM174C, FAM81A, FSCN1, FTL, GAPDH, GEMIN5, GPC1, GPI, GPSM2, GPX4, GTSE1, H3-3A, HBS1L,
HDLBP, HMGB1, HNRNPA1, HPDL, HSP90AA1, HSP90AB1, HSPA1A, HSPA1B, HSPA5, HSPB1, HSPE1, HSPG2, HTATSF1, IARS2, IMPDH1, INCENP, INPP5A, INTS1, ITGB5, JRK, KIF1C, KIF20A, KIF23, KIF5B, KLHL13,
KPNA2, LDHA, LRP5, MAPKAP1, MATK, MKI67, MLEC, MRPL3, MRPL51, MTDH, MTMR12, MYBBP1A, NACC2, NCLN, NDUFB4, NOC2L, NOL6, NPM1, NPTX1, NT5DC2, NUCLEOLIN, NUMA1, NUS1, ODC1, OPA1,
OTULINL, PABIR2, PABPC4, PAICS, PAPSS2, PCYOX1, PDCD6, PDE2A, PER1, PERP, PFKM, PGAM1, PHB1, PIEZO1, PLEC, PLIN3, PLK1, PLXNB2, POLDIP2, POLR2E, POMGNT1, PRDX1, PRPF8, PTPN11, PTPRS,
PTTG1, RCN2, RNF167, RPA1, RPL23, RPL24, RPL5, RPL6, RPL7A, RPN1, S100A4, SACK1D, SAMM50, SBF1, SBNO1, SCRIB, SEC13, SERBP1, SIGMAR1, SLC19A1, SLC35B2, SLC39A6, SLC39A7, SLC4A2, SLC9D1,
SMOC1, SMS, SMTN, SNRNP200, SNRPB, SPAG5, SPNS1, SRSF1, SSR1, SSR2, SSR3, ST13, STEAP3, STIP1, STRAP, SURF4, TAGLN2, TCP1, TFRC, TIMM17A, TIMM21, TK1, TMED10, TMED2, TMED9,
TOMM20, TOMM6, TPCN1, TPI1, TPM2, TPX2, TRA2B, TRIM28, TSLIG3A, TUBA1C, TUBA4A, TWNK, TXNDC5, TYRO3, UBE2C, UBE2S, UBE4B, UNC119B, URI1, UXS1, VCP, WFS1, XRCC5, YBX1, YWHAQ

Gene set: Clustered Ifnγ Cohesin-Controlled Rna-Seq Scc1-Aid GSE150197 1
Study: GSE150197
